CPC012 HT29 6H-BRD-K95760042-10.0
Homo sapiens, Enrichr library LINCS L1000 Chem Pert

Set type: genes differentially expressed after treatment with a drug or compound
Resource: https://clue.io/

Up-regulated or higher (15):
- ABCC3 (ATP binding cassette subfamily C member 3)
- AMZ2 (archaelysin family metallopeptidase 2)
- BTBD7 (BTB domain containing 7)
- BTF3 (basic transcription factor 3)
- CAPZA2 (capping actin protein of muscle Z-line subunit alpha 2)
- DNAI2 (dynein axonemal intermediate chain 2)
- DUSP7 (dual specificity phosphatase 7)
- EID1 (EP300 interacting inhibitor of differentiation 1)
- PTBP2 (polypyrimidine tract binding protein 2)
- RBMX (RNA binding motif protein X-linked)
- XPNPEP1 (X-prolyl aminopeptidase 1)
- ZNF783 (zinc finger protein 783)
- ZNF79 (zinc finger protein 79)
- ZNHIT2 (zinc finger HIT-type containing 2)
- ZNHIT6 (zinc finger HIT-type containing 6)

Down-regulated or lower (12):
ARPP19, BZW1, CHN2, DPF2, DYRK1B, ERBIN, GMNN, LDAH, LOX, PPP2R3C, PRKCI, RFC5
